# GSE169691 1 V 2 SAHA MOUSE

Organism: Mus musculus
Source: Enrichr library RummaGEO DrugPerturbations 2025
Set type: genes differentially expressed after treatment with a drug or compound
Resource: https://rummageo.com/

Up-regulated or higher (1227):
Tst, Osm, Smim5, Atp2b4, Cdh2, Rab44, Csf2rb, Pde4d, Fnip2, Celsr3, Anxa5, Pde2a, Kcnt2, Pilra, Cep295nl, Arhgap18, Antxr2, Clu, Col5a2, Dnajc6, Or2b11, Gas6, Sema4a, Chrm3, Zfp704,
Kcnj8, Rab7b, Cgas, Mrc2, Dgkg, Hlf, Gpx8, Acp2, Nav1, Abcc3, Hpgd, Nfix, Olfm1, Nfic, Pgap4, Cpn1, Cnksr3, Gpr27, Chrdl1, Sla, Vim, Bmpr2, Gab2, Spin4, Adcy2,
Cd300a, Zfp385a, Fry, Trim16, Phospho1, Wwc2, Gjb3, Myo1f, Angpt1, Zbtb42, Dnaaf9, Meox1, Ttpa, Rgs8, Tnfsf10, Adgrg3, Ptafr, Tusc1, Flrt2, Ramp1, Cfh, Tfpi2, Cd27, Serpinb10, Sparc,
Sla2, Mfsd12, Ccn1, Col6a3, Vpreb1a, F2r, Ctsg, Rufy4, Rab11fip4, Dnajb14, Myo18a, Fam234a, Ppp1r9b, Maml3, Dmkn, Cxcr4, Aqp1, Eef2k, Ca2, Cacna2d1, Phactr3, Adora2b, Ror1, Fcrl6, Hs6st2,
Kif26b, Pcdh19, Scarb2, Cd34, Hsd3b7, Robo2, Ikzf2, Dach1, St3gal4, Plekhg5, Shb, Zfp652, Clstn3, S100a8, Grina, Tfec, Cdkn2d, Nos1ap, Osbpl3, Apba1, Tie1, Csrp3, Bag3, Jaml, Nlrx1,
Cpz, Pcdh18, Rarg, Itga5, Rin2, Rassf4, Mmp25, Plcb4, Thbs2, Stxbp6, Tbc1d2b, Pcdh9, Osbpl1a, Prex1, Serping1, Wipi1, Pik3cb, Cln8, Saraf, Egfl7, Raph1, Nacc2, Mxi1, Il1r2, Paqr5, Smad6,
Fam110c, Cpne2, Ldlrap1, Ptk7, Krt18, Upp1, Rab43, Lox, Rps6ka2, Radx, Apoc1, Hebp1, F13a1, Tmprss7, Rag1, Prtn3, Fes, P2ry14, Itga2b, Smtnl2, Tbc1d24, Lgals3, Parp8, Axin2, Eng,
Slc26a7, Abr, Clec1a, Ttc21a, Cst7, Cacnb2, Fibin, Cyth3, Clic5, Matk, Tspan12, Plxna2, Fzd7, Fut4, Col12a1, Arrdc4, Tmc6, Plin2, Adam8, Selplg, Cebpe, Csmd1, Ndrg2, Slc7a4, Spsb4,
Lrp1, C1qtnf12, Tmem119, Clec9a, Gas7, Sele, Slc40a1, Trem1, Lrrc66, Havcr2, Syne2, Abcc2, Nqo2, Sltm, Palm, Csf1, S100a4, Cd302, Niban2, Gpr146, Cds1, Ccr2, Zyx, Abhd5, Cdc42ep1,
Mogat2, Atp8b4, Tlr8, Dnah8, Hgf, App, Il1rl1, Slc13a2, F10, Ccdc152, Gfra1, Hoxa3, Cebpa, Atp1b1, Rnase4, Lifr, Sh3pxd2b, Mmp27, Smpdl3a, Scnn1a, Thbd, Trps1, Serpinh1, Cdc42ep4, Igf1,
Myadm, Bend7, Lzts2, Csf1r, Igll1, Lpar1, Ski, Sgk1, Tmem215, Fxyd6, Arhgef39, Fndc3b, Chst13, Slc8b1, Il1rn, Mtcl2, Synj1, Adamts2, Padi4, Bst1, Furin, Adamts14, Clec7a, Adss1, Rgl1,
Ddr2, Mdga1, P2ry1, Frmd4b, Arrb1, Rnf217, Esm1, Mitf, Rell1, Fgd4, Wnt9a, Arhgap23, Lvrn, Igfbp5, Upb1, Cd300c, Ang, C1qc, Slc35e4, Plod1, Stard8, Cav2, Fgf7, Ltb4r1, Nwd1,
Fos, Ptpro, Plekhg6, Rgcc, Thbs1, Pomgnt2, Sqor, Utrn, Nucb1, Tbxas1, Crispld2, Trh, Klf4, Rap1gap2, Tsc22d1, Man2b1, Plxdc2, Fmnl2, Abca2, Tnnc2, Fkbp9, B4galnt3, Gpsm2, Tarm1, Flt4,
Slc13a5, Shroom4, Col3a1, Ibsp, Ptger3, Rai2, Tifa, Scara3, Mier3, Cpa3, Kif1b, Ppp1r3d, Ndrg1, Adamts5, Adamts1, Prkcq, Rab11fip5, H6pd, Clnk, Pcsk6, Gata2, Vsir, Pdgfra, Il13ra1, Cd226, Rnase12,
Col5a1, Igfbp3, Arsb, Gprin3, Ubd, Nrp1, Pgr, Tmem86a, Itgad, B4galt6, Mark1, Prss50, Reln, Rgs18, Tfr2, Tbc1d2, Nfe2, Rxra, Prrt1, Fbp1, Mylk3, Prss57, Wdr13, Tgfbi, Lin28a,
Arl11, Mctp1, Adamtsl1, Fat3, Igf1r, Cd7, Mcub, F2rl2, Spry2, Slc22a15, Msr1, Cryab, Prps1l1, Mylk, Atrnl1, Acer3, Ptx3, Hsd17b11, Ctsf, B4galt4, Slc41a3, Col13a1, Atg9a, Svil, Jup,
Scn4b, Rgs2, Unc5a, Pdia5, Wwtr1, Lmna, Uaca, Arhgef28, Tbkbp1, Slk, Mex3b, Timp1, Il18rap, Runx2, Enpp5, Rgs3, Tiam1, Exoc3l2, Fstl1, Gpc4, Creg1, Ptprm, B4galnt4, Itgb5, Arap3,
Hnrnpll, Nfib, Tmem164, Jdp2, Vamp5, Otof, Il1rl2, Rnf180, Vsig4, Tnfrsf21, Rag2, Serpine2, Plscr4, Btbd3, Tut7, Klf9, Ephb6, Dock7, Krt80, Grb10, Enpp2, Nr0b2, Aldh5a1, Ptgs1, Rgs12,
Foxd4, Ttc12, Rspo1, Spns2, Ppm1h, Fam114a1, Abca9, Ap1s2, Ltf, Il17rc, Pstpip2, Eepd1, Fyb2, Bmp1, Lonrf3, Sun1, Il6ra, Chst11, Vav3, Emilin1, Klhl23, Zfp36, Shank3, Slc9a9, Frmd6,
Tcp11l2, P2ry6, Zfhx4, Arhgef10l, Alox5, Ldlrad4, Sdsl, Fcer1a, Brsk1, Clec4f, Als2cl, St8sia1, Tpcn1, Peli2, Lima1, Htra3, Cracr2a, Qpct, Rbbp8nl, Adgrg7, Csgalnact1, Dsc2, Pwwp2b, Aoah, Insr,
Adap2, Cpq, Cd33, Hnmt, Pgm2l1, Ptprf, Kcnj2, Ckap4, Cd63, Mapk14, C1rl, Pglyrp1, Ltbp3, Rnf144b, Kif13a, Eomes, Ehbp1l1, Prodh, Lamc1, Mycl, Slc49a3, Ms4a8a, Prkch, Zbtb16, Gprc5c,
Col1a2, Metrnl, Prg3, Ctdspl, Klf10, Slc45a3, Fzd8, Myl9, Cpe, Tmem106a, Bgn, Itgb3, Tsga10, Slc66a3, Mmp9, Chn2, Drc7, Pgghg, Mgst1, Ddr1, Nfam1, Slco2b1, Ctsb, Zfp219, Mmp13,
Acvr1, Il6st, Epx, Flot2, Sertad4, Igsf6, Acsl1, Itpripl2, Sh3bp1, Fkbp1b, Padi2, Spink2, Tns1, Pla2g4a, Sema4f, Anxa2, Septin5, Ccrl2, Vdr, Col1a1, Arhgef18, Pla2g7, Cd93, Scamp1, Col24a1,
Gcnt2, Gda, Abcd2, Agt, Tbc1d9b, Gdpd2, C2cd2, Mpo, Tuba8, Tbc1d4, Cpt1a, Selenop, Ppt2, Ccnd1, Cyp4b1, Frat2, S1pr2, Myh13, Pde9a, Kcnj10, Lpcat2, Ms4a2, Agap1, Fat4, Abcc9,
Ctsl, Cemip2, Kitl, Thra, Plxnb2, Axl, Apaf1, Pcolce, Hacd1, Large1, Sdk2, Phactr2, Col6a1, Lepr, Mme, Ca1, Gsr, Kif1a, Fabp4, Gab1, Vcam1, Ophn1, Sh2d3c, Cd300lb, Itgax,
Stx3, Lef1, L1cam, Sox4, Dock1, Klf5, Bmp5, Lasp1, Ptgr1, Amotl2, Id2, Tex2, Bmx, Cdh11, Col16a1, P2rx1, Cox6b2, Adgrl4, Pros1, Smtn, Sp7, Slc30a10, Insc, FCGR1A, Fasl,
Dntt, Gdf3, Afap1l1, Depdc1b, Slco4c1, Sdc2, Slc36a2, Il17ra, Pkia, Acp3, Prr33, Gzma, Rnasel, Ccpg1, Rassf8, Cplx2, Ctse, Eva1a, Pi16, Col2a1, Tmem51, Dapk1, Tnfaip2, Tlr5, Lrp4,
Rec8, Mgam, Arpp21, Arl4c, Fgr, Megf9, Cma1, Lrp12, Chst15, Gadd45a, Cttnbp2nl, Ppp1r9a, Cd200r1, Aopep, Prok2, Fzd4, Gja1, Arhgap32, Abhd15, Rnf125, Oaf, Tchh, Ptgs2, Mctp2, Heatr5a,
Slc27a6, Hp, Dynlt5, Stx2, Enpp4, Nav2, Abca13, Ctdsp2, Zcchc24, Gpr35, Elmo2, Phka2, Maob, Kit, Epha2, Card9, Ap3s1, Sytl2, Rasgrp4, C1qb, Or9a4, Ust, Slc25a21, Dmxl2, Tcf7l2,
Mboat1, Atp11a, Naaa, Nhsl2, Prnp, Pxdn, Adam15, P2ry13, Ncr1, Cxcl12, Tmem63a, Meis1, Marveld1, Trio, Rab3d, Itgam, Mmrn1, Dram1, Layn, Chdh, Man1c1, Dock5, Acvrl1, Gng12, Fcer1g,
Ampd3, Slc26a9, Reps2, Prdm5, Abca7, Itgb7, Ndst2, Vstm4, Fst, Svip, Gcsam, Islr, Sema6b, Pdzd4, Cldn1, Ints6l, Wdfy3, Pdgfrb, Id1, Sntb1, Il7r, Ypel5, Grm8, Pnpla7, Pygl,
Inhba, Ubash3a, Pdgfc, Sstr2, Esr1, Mapk13, Soat1, Mcf2l, Epha1, Pkdcc, Hbp1, Ncam1, Selenon, Mvb12b, Kcnab2, Cdk18, Fat1, Fam53b, Tmx4, Fn1, Tcn2, Dspp, Col4a2, Hspa4l, Ptpre,
Dio2, Pkd2, Plscr3, Ldlrad3, Rps6ka5, Elane, Rapgef2, Evc2, Limch1, Calcoco1, Adgrf5, Fhl2, Tgfbr3, Dlc1, Cxcl14, Cask, Ypel3, Erg, Ctbp2, Pdgfb, Pbx1, Rhbdf2, Hip1, Igfbp4, Fut7,
Tmem273, Zfp521, Wdfy2, Col6a2, Tapt1, Gpx3, Kcne3, Sycp1, Adam2, Csgalnact2, Muc13, Dcn, Znrf1, S100a6, Trib1, Asph, Otulinl, Ptprb, Hoxa7, Rai14, Mtus1, Map4k3, Ccdc68, Gsap, B3galnt1,
Amot, Hnf4a, Fam217b, S100a9, Tent5a, Nat8l, Stom, Sncaip, Zbtb7c, Mycbp2, Cyp27a1, Fbxl20, Cd68, Mgat5, Robo4, Megf8, Sort1, Myb, Adgrg1, Bcr, Plcb3, Rasgrp2, Ccr3, Kng1, Mmp2,
Nudt12, Tppp3, Slc13a3, Tifab, Epha7, Vps26b, Il20ra, Sh2b2, Hacd4, Gpc1, Ggt5, Maf, Afdn, Pgap6, Plcb2, Grk3, Cdc42ep3, Nr4a1, Aatk, Klf11, Lpl, Ptprd, Abcc5, Tspan14, Aif1,
Tm6sf1, Acss1, Tbc1d8, Mpdz, Iqgap2, Cfap99, Ptov1, Sh2d5, Sgms2, Plod3, Slc8a3, Notch3, Tln1, Shox2, Cx3cr1, Mcemp1, Paqr7, Itga2, Cd244a, Ephx2, Kirrel1, Brip1, Afap1, Cavin1, Tnfrsf1a,
Ptpn13, Ctnnd1, Dysf, Nynrin, Anks1, Epb41l4b, Glt1d1, Ssbp2, Cux1, Cdh5, Zfp618, Ypel2, Cebpb, Mst1r, Ncoa4, Ace, Ctns, Mmp28, Mefv, Hoxa10, Npc1, Ccm2l, Pklr, Nrg2, Col4a1,
Ago4, Rab11fip1, Galc, Rtkn2, Mocos, Slc66a2, Rin3, Trerf1, Il15, Myo10, Pyroxd2, Ldhc, Cers6, Spp1, Cln6, Rab4a, Kctd12, Pik3r6, Id4, Hal, Tns3, P2rx7, Ltbr, Ass1, Anxa3,
Flna, Pou6f1, Myct1, Pcyt1a, Adgra3, Mb, Fyb1, Tyrobp, Slc11a1, Ipcef1, Kank2, Mocs1, Dpep2, Kcnh8, Plppr3, Fcna, Acot11, Mcf2, C1qa, Pld1, Fzr1, Inpp4a, Ptpn3, Slc49a4, Thy1,
Dpysl3, RNASE2, Syne1, Igfn1, Msantd3, Lcn2, Apoc2, Heyl, Il31ra, Fhip1b, Tmem156, Sycp2, Ica1, Frmd4a, Vcl, Kcng2, Ccr1, Rhou, Gatm, Cyp11a1, Pcdh7, Ccr9, Rtl5, Kcnk12, Arhgef5,
Crtac1, Nkg7, Sestd1, Dstyk, Abcd1, Lhfpl2, Mmp19, Klrk1, Clec12a, Btnl9, Ptgfrn, Col11a1, Hgfac, Tmem40, Lbp, Lrp5, Cmtm3, Neurl1b, Stard9, Pnck, Apobr, Pparg, Pik3r5, Ednrb, Kdm7a,
Insyn2a, 6430548M08Rik, C5ar1, Dse, Rnd3, Septin8, Clec14a, Itga1, Lat, Rap2a, Ccn4, Heph, Hk3, Itga8, Adamtsl3, Arhgap39, Satb2, Gata1, Il2rb, Rtn4rl1, Fgfr2, Nlrp3, Fcgrt, Rab32, Xdh, Sord,
Pid1, Qprt, Fam117a, Lpo, Igsf3, Mag, Tceal8, Mtm1, Lrrc36, Kif21a, Hfe, Srgap3, Ret, Papss2, Col8a1, Zdhhc15, Spic, Dab2, Samd13, Pgcka1, Ttc39c, Tinagl1, Tmem150b, Actn1, Kcnk1,
Hlx, Inpp5a, F2rl3, Csf3r, Adgre1, Anxa1, Mmp8, Tmem132e, Fgfr1, Prrx1, Fkbp10, Adam11, Vegfc, Snx10, Ucp2, Atp1a3, Klk8, Spns3, Fosl2, Mafb, Poglut3, Pafah2, ADH1C, Gria3, Plvap,
Lcp2, Plcb1, Lrmda, Pde5a, Slc9a2, Hdc, Cd4, Cttn, Slc22a3, Pdgfd, Rffl, Naga, Zfp516, Slc7a8, Mras, Ahnak, Dap, Mrc1, Mxd1, Ca3, Olfml2b, Zfp710, Ctsd, Fbln1, Smarca1,
Flot1, Sirpa, Lmo1, Ogfrl1, Capn2, Zfp629, Tnfsf12, Rem1, Slc8a1, Entpd1, Alox5ap, Chp2, Camk1, Kif17, Dab2ip, Arhgef37, Pxylp1, Olfm4, Trip6, Nrg1, Scamp5, Nlgn2, Epb41l1, Spaca9, Map3k6,
Mindy4, Adcy9, Cables1, Gfra2, Plekhg3, Pappa, Sytl1, Prkar2b, Ppfia4, Npl, Vwf, Zfyve9, Tnfsf13, Fsd1l, Epha4, Tmprss3, Sema4c, Tm7sf3, Dtx4, Srpx, Gfod1, Ptprs, Bahcc1, Dpy19l1, Aplnr,
Zfp36l2, Slc43a2, Plxdc1, Lrg1, Cass4, Rtn4r, Tmem141, Timp2, Deptor, Adamts3, Postn, Emilin2, Klhl4, Anks6, Dpys, Slc24a3, Nr1h3, Glul, Aqp9, Rab38, Ephb2, Cd300lg, Col27a1, Hpn

Down-regulated or lower (1363):
Aacs, Aars1, Aasdh, Aatf, Abce1, Abcf1, Abcf2, Abhd6, Abitram, Ablim1, Abraxas1, Acaca, Acad9, Ackr2, Ackr3, Acly, Acsl3, Actr3b, Adat1, Adi1, Adm, Adrm1, Adsl, Aebp2, Aen,
Afg2a, Afg2b, Agfg1, Agk, Agpat3, Ahctf1, Aicda, Aida, Aimp1, Aimp2, Ak4, Akap1, Alb, Aldh18a1, Aldoa, Aldoc, Alg11, Alg12, Alg3, Alg8, Alg9, Alkbh1, Alkbh5, Alpk2, Alpl,
Amacr, Amigo2, Anapc4, Angel1, Ankrd37, Ap1m1, APOBEC3H, Appbp2, Aqr, Araf, Arap2, Arcn1, Arfrp1, Arhgap24, Arl14ep, Arl8b, Arpc5l, Asic4, Asns, Atf6, Atic, Atp13a1, Atp2a2, Atp5f1b, Atpaf1,
Auh, Aven, B4galt5, Bahd1, Bank1, Batf, Bbs12, Bcar3, Bcat1, Bcl2, Bcl3, Bdh1, Bend3, Bend5, Bhlhe40, Bhlhe41, Bicdl1, Birc2, Blacat1, Blk, Blnk, Bmi1, Bms1, Bnip3, Bop1,
Brix1, Btg3, Btla, Btn2a2, Bysl, Bzw2, C1qbp, Ca13, Cab39l, Cables2, Cacna1i, Cacybp, Cand1, Cand2, Caprin1, Card11, Carnmt1, Cars1, Cblc, Cbx7, Ccar2, Ccdc112, Ccdc127, Ccdc134, Ccdc137,
Ccdc25, Ccdc43, Ccdc50, Ccdc85c, Ccl22, Ccnd2, Ccng1, Ccnt1, Ccr6, Ccr7, Cct2, Cct3, Cct4, Cct5, Cct6a, Cct7, Cct8, Cd180, Cd19, Cd200, Cd22, Cd274, Cd38, Cd40, Cd72,
Cd74, Cd79a, Cd79b, Cd83, Cd86, Cdc16, Cdc25a, Cdca2, Cdh17, Cdk5r1, Cdkn2b, Cdv3, Cebpz, Cenpn, Cep43, Cep63, Cep85, Cfap96, Chac1, Champ1, Chchd4, Chd1l, Chek1, Chpf, Chst10,
Chst3, Chst7, Chuk, Ciart, Ciita, Cipc, Cldnd1, Clic4, Clpb, Clptm1l, Cluh, Cnbp, Cnn3, Cnot9, Cntnap1, Cops4, Cops6, Cops7a, Coq8a, Cox10, Cox11, Cox18, Cpm, Cpsf1, Cpsf2,
Cpsf3, Creld2, Crim1, Crtc2, Cs, Csde1, Cse1l, Csk, Csnk1g3, Csnk2a1, Cstf2, Cth, Ctnnal1, Ctps1, Ctso, Ctu2, Cul2, Cwf19l1, Cxcr5, Cyb561a3, Cyb5b, Cyb5rl, Cyp51, Dact3, Dars1,
Dbf4, Dbr1, Dbt, Dcaf1, Dcaf13, Dcbld1, Dctd, Dcun1d5, Ddb1, Ddt, Ddx1, Ddx10, Ddx18, Ddx19b, Ddx20, Ddx21, Ddx24, Ddx27, Ddx31, Ddx39a, Ddx42, Ddx47, Ddx51, Ddx52, Ddx54,
Ddx55, Ddx56, Cr2, Dennd11, Dennd5b, Dennd6b, Denr, Derl3, Desi2, Dexi, Dgcr8, Dhcr24, Dhcr7, Dhfr, Dhps, Dhx29, Dhx30, Dhx33, Dhx37, Dhx57, Dimt1, Dis3, Dkc1, Dnaaf4, Dnaja2,
Dnajc11, Dnajc2, Dnajc21, Dnajc27, Dnajc7, Dnmt3a, Dnttip2, Dph1, Dph2, Dph5, Drg2, Dtd2, Dtx1, Dus1l, Dus4l, Dusp12, Dusp14, Dusp4, Dut, E2f5, Ears2, Ebi3, Ebna1bp2, Ecd, Echdc1,
Eef1d, Eef1e1, Eef1g, Eef2, Eefsec, Efl1, Eftud2, Egln1, Egr3, Eif2a, Eif2ak4, Eif2b1, Eif2b3, Eif2b5, Eif2s1, Eif2s2, EIF2S3, Eif3b, Eif3d, Eif3e, Eif3m, Eif4e, Eif4ebp1, Eif4g1, Eif5a,
Elac2, Elavl1, Elp2, Elp3, Elp4, Elp6, Eme1, Eml4, Endog, Eno2, Eogt, Epb41, Ephx1, Epop, Eprs1, Ercc6l2, Ercc8, Erg28, Ergic1, Ero1b, Erp44, Etf1, Etfa, Etnk1, Exo1,
Exosc1, Exosc10, Exosc2, Exosc3, Exosc9, Faap24, Fads2, Faf1, Faf2, Fam162a, Fam167a, Fam185a, Fam3c, Fam43a, Fam72a, Fam98a, Fancb, Fancd2, Farsb, Fasn, Fastkd1, Fastkd2, Fastkd3, Fcer2a, Fchsd2,
Fcrl5, Fdft1, Fdps, Fdx2, Fem1b, Ffar1, Fgd2, Fhl3, Fignl1, Fkbp3, Flywch1, Fmnl3, Focad, Foxk2, Foxp1, Fra10ac1, Fsaf1, Ftsj3, Fubp1, Fyttd1, G3bp1, G3bp2, Gadd45b, Galk1, Gapdh,
Gar1, Gars1, Gart, Gatb, Gcat, Gdf11, Gemin4, Gemin5, Gemin6, Gfer, Gfm1, Gfm2, Gga2, Ggact, Gh, Ghitm, Gigyf2, Gimap1, Gimap4, Gimap8, Glmn, Glyctk, Gmds, Gmps, Gnb1,
Gnl1, Gnl2, Gnl3, Gopc, Got1, Got2, Gpat4, Gpatch4, Gphr, Gpkow, Gpm6a, Gpn1, Gpn3, Gpr132, Gpr174, Gpr18, Gpr183, Gpr55, Gprasp3, Gpt2, Gramd2b, Grb2, Grhl1, Grhpr, Grpel2,
Grsf1, Grwd1, Gspt1, Gstt4, Gtf2e1, Gtf2h1, Gtf2h3, Gtpbp4, Gtse1, Hacd3, Hars1, Haus6, Hax1, Hccs, Hdac1, Hdhd5, Heatr1, Heatr3, Hells, Helq, Helz2, Hgh1, Hip1r, HLA-DMB, HLA-DQA1,
Hmgcr, Hmgcs1, Hmgn1, Hmgn3, Hnrnpab, Hnrnpc, Hnrnpl, Hnrnpm, Hnrnpr, Hnrnpu, Hook1, Hsd17b12, Hsd17b7, Hsh2d, Hsp90aa1, Hsp90ab1, Hspa4, Hspa9, Hspd1, Hus1, Hyou1, Iah1, Iars2, Icam1, Idh3a,
Idi1, Ido2, Ift54, Imp3, Igf2bp3, Igf2r, Ikzf3, Il10, Il19, Il21r, Il2ra, Il2rg, Ilf3, Immt, Imp4, Impdh2, Ing5, Ino80e, Insig1, Insyn1, Ints2, Ints3, Ints5, Ints7, Ipo11, Ipo4,
Ipo5, Ipo7, Ippk, Iqcb1, Iqcg, Irak1bp1, Irf2bpl, Irf4, Isg20l2, Isyna1, Itfg2, Iws1, Jade2, Jade3, Jak3, Kansl2, Kars1, Kat2a, Kbtbd8, Kcnb1, Elk1, Kcnj1, Kcnk5, Kcnq5, Kctd13,
Kctd5, Kdm2b, Khdrbs1, Sco1, Klhdc4, Klhl14, Klhl8, Knop1, Kpna6, Kpnb1, Krt222, Kti12, Kynu, L3mbtl2, Lacc1, Lactb2, Lamc1, Lap3, Las1l, Lax1, Ldha, Ldlr, Leo1, Letm1, Liat1,
Lig1, Lnx2, Lonp1, Lpxn, Lrp11, Lrpprc, Lrrc32, Lrrc40, Lrrc42, Lrrc59, Lsg1, Lsm12, Lsm2, Lsm4, Lss, Lta, Ltv1, Luc7l, Ly86, Ly9, Lyar, Lynx1, Lzic, Mak16, Malsu1,
Man1a, Manf, Map2, Map4k1, Mapk11, Mapk1ip1l, Mapk6, Marcksl1, Mars1, Marveld2, Mat2a, Mbd3, Mcm10, Mcm3, Mcm4, Mcm8, Mcoln3, Mdn1, Mecr, Mef2b, Meis3, Melk, Metap1, Mettl1, Mettl13,
Mettl16, Mettl22, METTL2A, Mettl4, Mfsd2a, Mgarp, Mief1, Mif, Mif4gd, Mipep, Mix23, Mlh1, Mllt6, Morf4l2, Pfn2, Mphosph10, Mphosph6, Mphosph8, Mre11a, Mreg, Mrm3, Mrpl1, Mrpl12, Mrpl15, Mrpl17,
Mrpl23, Mrpl3, Mrpl35, Mrpl37, Mrpl39, Mrpl40, Mrpl45, Mrpl9, Mrps10, Mrps18b, Mrps2, Mrps22, Mrps27, Mrps30, Mrps35, Mrps7, Mrto4, Ms4a2, Msh6, Msmo1, Msto1, Mtap, Mtbp, Mtch2, Mtdh,
Mtfmt, Mthfd1, Mthfd1l, Mthfd2, Mtmr14, Mtmr4, Mtnap1, Mtpap, Mtrex, Mtrr, Mtx2, Mutyh, Mvd, Mvk, Mybbp1a, Mybl2, Myo19, Myo1e, Mzb1, Naa25, Nab2, Nacc1, Naf1, Nampt, Nap1l1,
Nars1, Nasp, Nat10, Ncbp1, Ncdn, Ncoa5, Ndc1, Ndufaf4, Nefh, Nek2, Nek4, Nfe2l1, Nfkb1, Nfkb2, Nfkbie, Nfx1, Nhp2, Nif3l1, Nifk, Nip7, Nkrf, Nle1, Nlrc5, Nmd3, Nmt2,
Noa1, Nob1, Noc2l, Noc3l, Noc4l, Nol10, Nol11, Myc, Nol6, Nol7, Nol9, Nolc1, Nom1, Nop14, Nop16, Nop2, Nop56, Nop58, Noxred1, Nphp4, Npm1, Nr2c2ap, Nsdhl, Nsun2, Nsun4,
Nubp1, Nucks1, Nucleolin, Nudcd1, Nudcd2, Nudt15, Nudt5, Nufip1, Nup107, Nup133, Nup205, Nup42, Nup43, Nup50, Nup54, Nup62, Nup85, Nup88, Nup93, Nus1, Nvl, Nxpe3, Obi1, Ogfod1, Ola1,
Orc2, Orc3, Orc6, Otud6b, Otud7b, Otulin, Oxsr1, P4ha1, Pa2g4, Pafah1b2, Paip2b, Pakap, Pard6b, Parn, Parp1, Parp9, Pax5, Pced1b, Pcgf6, Pck2, Pcp4, Pcyt2, Pdcd11, Pdcd5, Pdf,
Pdia4, Pdk1, Pdp2, Pelo, Pelp1, Pfas, Pfdn2, Pfkl, Pfkp, Pgam1, Pgam5, Pigf, Pgk1, Pgm1, Phb2, Phc2, Phf10, Phf19, Phf6, Phgdh, Phlpp1, Phtf2, Pi4kb, Pigr, Pigu,
Pigw, Pik3ap1, Pik3c2b, Pik3r4, Pim2, Pinx1, Pithd1, Pitpnb, Pitrm1, Piwil2, Pkm, Plaa, Plcxd1, Plcxd2, Plekha2, Plk1, Plxna3, Pmepa1, Pmpca, Pmvk, Pno1, Pnpt1, Pold3, Pole4, Polm,
Polr1a, Polr1b, Polr1e, Polr1f, Polr2b, Polr2m, Polr3a, Polr3c, Polr3d, Polr3e, Polr3f, Polr3g, Pop1, Pop4, Pou2af1, Ppa1, Ppan, Ppat, Pphln1, Ppid, Ppif, Ppm1g, Ppme1, Ppp1r16b, Ppp1r7,
Ppp3cc, Ppp4r2, Ppp5c, Prag1, Prdm1, Prdx1, Prelid3b, Prex1, Prkar1a, Prkcb, Prkd2, Prmt1, Prmt3, Prmt5, Prmt6, Prmt7, Prob1, Prpf3, Prpf31, Prpf38a, Prpf4, Prpf40b, Prps1, Prr3, Prr5,
Psat1, Psd, Psma3, Psma6, Psmc2, Psmc5, Psmc6, Psmd1, Psmd11, Psmd12, Psmd14, Psmd2, Psmd3, Psmd7, Psmd8, Psme3, Psph, Ptbp1, Ptcd3, Ptch1, Ptges3, Ptk2, Ptprcap, Pum3, Purb,
Pus1, Pus10, Pus3, Pus7, Pus7l, Pwp1, Pwp2, Pxdc1, Pxk, Pycr1, Qrich1, Qrsl1, Qtrt1, Qtrt2, Rab10, Rab30, Rabep2, Rabggtb, Rabl3, Rad1, Rad23b, Rae1, Ranbp1, Rangap1, Rapgef1,
Rapgef5, Rars1, Rars2, Rasal1, Rasgef1b, Rasgrp1, Rasgrp3, Rbbp7, Rbm10, Rbm17, Rbm19, Rbm28, Rbm34, Rcbtb1, Rcc1, Rcc1l, Rcc2, Rcl1, Rdh11, Relb, Rexo2, Rftn1, Rfx5, Rhobtb2, Rhof,
Rilpl2, Riok1, Riok2, Rnf126, Rnf145, Rnf157, Rnf225, Rnps1, Rpap1, Rpap3, Rpf1, Rpf2, Rpl3, Rpl6, Rpp14, Rpp25, Rpp30, Rpp38, Rpp40, Rps2, Rpusd2, Rrad, Rraga, Rras2, Rrn3,
Rrp12, Rrp15, Rrp1b, Rrp8, Rrp9, Rrs1, Rsl1d1, Rtel1, Rtn4ip1, Rubcn, Rubcnl, Ruvbl1, Ruvbl2, Rwdd1, Rwdd4a, Ryr2, S100pbp, S1pr1, Sack1e, Sack1g, Sars1, Sars2, Sart3, Sc5d, Scamp4,
Cd36, Scn4a, Sdad1, Sdc4, Sdr39u1, Secisbp2, Seh1l, Selenoi, Selenow, Sema7a, Senp3, Septin1, Septin11, Septin6, Serbp1, Serp1, Serpini1, Sesn2, Set, Setd4, Setdb2, Sf3a1, Sf3a3, Sf3b3, Sf3b4,
Sfxn1, Sh3bp5, Shfl, Shisa5, Shisa8, Shmt1, Shmt2, Siah2, Siral2, Skic3, Skida1, Slamf1, Slamf6, Slc12a2, Slc17a9, Slc19a1, Slc1a4, Slc1a5, Slc1a7, Slc25a15, Slc25a19, Slc25a3, Slc25a32, Slc25a33, Slc25a4,
Slc25a53, Slc2a1, Slc30a4, Slc31a1, Slc35a4, Slc35f2, Slc39a14, Slc39a4, Slc39a6, Slc3a2, Slc4a8, Slc7a3, Slc7a6, Slc7a6os, Slc9a7, Slurp2, Smarcb1, Smarcd1, Smndc1, Smpd4, Sms, Smyd2, Smyd5, Snapc4, Snrnp200,
Snrnp40, Snrpa, Snrpa1, Snupn, Snx2, Snx25, Snx5, Snx8, Spatc1l, Spdl1, Spib, Sqle, Srebf2, Srfbp1, Srm, Srp72, Srpk3, Srpra, Srrt, Srsf1, Srsf10, Srsf11, Srsf6, Ssrp1, St6gal1,
St6galnac4, St8sia6, Stac2, Stap1, Stard4, Stard7, Stip1, Stk39, Stk40, Strap, Stt3a, Suclg2, Supt16, Supv3l1, Surf2, Surf6, Sv2a, Swap70, Syk, Sympk, Syncrip, Syt11, Sytl3, Tada2a, Taf1a,
Taf2, Taf4b, Taf5l, Taf9b, Tapbp, Tarbp2, Tars1, Tars2, Tbc1d7, Tbce, Tbl2, Tbl3, Tbp, Tbrg4, Tcea1, Tcof1, Tcp1, Tdp1, Tdp2, Tex10, Tex30, Tex9, Tfam, Tfb2m, Tfdp1,
Tgfbr2, Thap12, Them4, Thg1l, Thoc3, Thop1, Thrap3, Thumpd3, Ticam1, Tigar, Tigit, Timcc, Timm17a, Timm44, Timm50, Timm8a1, Timm9, Tlcd3a, Tlr1, Tlr7, Tm4sf5, Tm9sf2, Tma16, Tmcc3, Tmco4,
Tmed6, Tmed8, Tmem123, Tmem168, Tmem209, Tmem243, Tmem41b, Tmem62, Tmem63b, Tmem68, Tmem70, Tmem97, Tnfaip1, Tnfrsf13b, Tnfrsf13c, Tnfrsf8, Tnfsf18, Tnpo3, Tom1l2, Tomm20, Tomm40, Tomm70a, Tor3a, Tpi1, Tpst1,
Traf1, Traf3, Traf3ip2, Traf7, Trib3, Trim26, Trim27, Trim28, Trim35, Trim44, Trip13, Trmt1, Trmt10a, Trmt10c, Trmt5, Trmt6, Trnt1, Trp53, Trp73, Trub1, Tsr1, Tsr2, Tsr3, Ttc27, Ttc9c,
Tti2, Ttpal, Tubb4a, Tufm, Tut1, Twnk, Txlna, Txndc16, Txnrd1, U2af2, Uba1, Ube2d2a, Ube2g1, Ube2z, Ube3d, Ubfd1, Ubox5, Ubtd2, Ubxn11, Uchl1, Uchl3, Uhrf1, Urb1, Urb2, Uri1,
Usp1, Usp10, Usp16, Usp22, Usp36, Usp39, Uspl1, Utf1, Utp11, Utp14a, Utp15, Utp18, Utp20, Utp25, Utp4, Utp6, Vars1, Vash1, Vav2, Vcp, Vcpkmt, Vma21, Wars1, Wbp11, Wdr12,
Wdr18, Wdr33, Wdr35, Wdr36, Wdr4, Wdr43, Wdr46, Wdr59, Wdr75, Wdr77, Wdr89, Whrn, Wnt10a, Wnt10b, Wrnip1, Xpo1, Xpo5, Xpot, Xrcc1, Xrcc5, Xxylt1, YAE1, Yars1, Yars2, Ybx1,
Yrdc, Ythdf1, Ythdf2, Ywhae, Ywhag, Zbtb25, Zbtb32, Zbtb35, Zc3h12d, Zc3h15, Zc3h8, Zc3hc1, Zcchc10, Zcchc18, Zcrb1, Zcwpw1, Zdhhc18, Zdhhc2, Zdhhc6, Zfp239, Zfp296, Zfp318, Zfp365, Zfp36l1, Zfp507,
Zfp593, Zfp639, Zfp770, Zfp827, Zmym1, ZNF280B, ZNG1A, Znhit6, Zpr1, Zscan20, Zswim1, Zwilch

Study: GSE169691
